HRG-MCF7
Homo sapiens, Enrichr library LINCS L1000 Ligand Perturbations

Set type: genes differentially expressed after treatment with a ligand
Resource: https://clue.io/

Up-regulated or higher (160):
ACTN1, ADIPOQ, ADM, ADORA2B, ALDH1A3, AMD1, AREG, ASPH, ATF1, ATF3, B3GALNT1, BHLHE40, BOP1, BTG3, BZW1, CCN1, CCN2, CCND1, CD58, CD59, CD69, COTL1, CTNNAL1, CXCL8, DDX21,
DERA, DFFB, DLC1, DNAJC15, DUSP2, DUSP4, DUSP5, DUSP6, EDN1, EGR1, EGR2, EGR3, EGR4, EIF4A1, EIF5A, ELOVL5, EMP1, EPHA2, EREG, EXOSC4, F2RL1, F3, FABP4, FABP5, FGF2,
FHL2, FJX1, FOS, FOSB, FOSL1, G0S2, GEM, GGH, GLIPR1, GPX3, GUCY1B1, HBEGF, HES1, HHEX, IER2, IER3, IFRD2, IGFBP7, IL1RAP, INPP4B, JMJD6, JUN, JUNB, KCNK1, KLF10,
KLF4, KLF6, KRT81, LDLR, LIF, LOC388796, LYPD1, MAFF, MCL1, ME1, MGLL, MIR22HG, MRTO4, MSMO1, MYC, NETO2, NIP7, NME1, NOC3L, NOLC1, NOP16, NR4A1, NR4A2, NR4A3, NRIP3,
NT5E, NXT1, OAT, ODC1, PAK1IP1, PCK1, PDE4B, PFKP, PHLDA1, PHLDA2, PLAT, PLAUR, PLK1, PLK3, PLOD2, PMAIP1, PMEPA1, PON2, PPRC1, PRKAG2, PROM1, PTP4A1, RGCC, RGS1, RND3,
RPP40, RRP12, RRP15, S100A2, SERPINE2, SIK1, SLC20A1, SLC25A32, SLC39A4, SLC7A11, SLC7A5, SPRY2, SRM, SRSF7, STK17A, TFAP2B, TFPI2, TFRC, TGFA, THBS1, TIMP4, TMEM100, TNC, TNFRSF12A, TNFRSF21,
TRIB1, TUBA4A, TUBB2A, TUBB6, UAP1, UBE2E3, UBE2S, UPP1, YRDC, ZFP36

Down-regulated or lower (161):
ACKR3 ADCY9 ADIRF AHNAK ALDH3B2 ANXA4 ANXA9 APPBP2 ARHGEF3 ASXL2 ATP8A1 BAG3 BCL6 BEX1 C14orf132 C2CD5 CA12 CAMK2N1 CAMLG CCNG1 CCNG2 CD163 CEACAM6 CES1 CLU
CPB1 CPD CSTA CTDSP2 CTSH CYP4B1 DCN DDIT4 DDX3Y DEFA4 DMBT1 DNAJA3 DPP4 DYNC1LI2 EEIG1 EFNA1 EGFL6 EIF4B EIF5A ENPP2 ERBB2 ERBB3 ERBB4 ESR1 EXT1
FBP1 FCGBP FLNB FLRT3 FNBP1 FOXO4 FXYD3 GAS6 GJA1 GLUL GOLPH3L GPER1 GRN H2AC6 H2BC8 HBP1 HILPDA HMG20B HNMT HSPB8 ID2 IFI27 IL32 INSR KAT6B
KCNJ2 KCTD12 KDM5D LETMD1 LGALS3BP LOC339290 LTA4H MACF1 MAGED2 MAN1A1 MAN1C1 MAOB MGP MINDY1 MKRN1 MSMB MVP NBR1 NDRG2 NEK9 NFE2L1 NHERF1 NOTCH2NLA NPRL2 NREP
OLFML2A OSR2 PAN2 PBX1 PBXIP1 PDZK1IP1 PIK3C2B PIK3IP1 PIK3R3 PPP2R5E PRKCD PRR15L RAB29 RALGDS RALGPS1 RARRES2 RBPMS S100A8 S100A9 SCGB1A1 SCGB1D2 SCPEP1 SELENBP1 SELENOP SERPINA1
SERPINA3 SERPINF1 SFTPA2 SFTPB SH3BGRL SIDT2 SLC35E2B SLC7A7 SNX7 SORBS3 SOX2 SPINK1 STK38 SULT1A1 SULT1C2 SYT1 TCF4 TCN1 TGFB3 TM4SF4 TNFSF10 TPSAB1 TPSB2 TRAK2 TSC22D3
TSPAN1 TTC39A TXNIP VCAM1 VCAN VPS13C WFDC2 WFS1 YWHAE ZDHHC11 ZNF292
